Organism: Homo sapiens
Source: BioGRID ORCS
Library: Avana (CRISPRn, knockout, Cas9)
Format: Pool, negative selection
Genes scored: 17673
Analysis: CERES
Hit criterion: Score.1 (Dependency score) > 0.35 AND Score.2 (FDR) < 0.2
Study: Bandopadhayay P (2019), PMID 31160565

Hits (2455):
SNAPC5, CHAF1B, CENPW, RPS11, RFC3, UTP4, PPWD1, UTP15, GINS2, RNPC3, GGPS1, WDR43, TRIAP1, KPNB1, MED30, PRPF19, RPL23, NIP7, PCNA, POLR1C, AIRIM, AARS1, ESPL1, PSMB6, RRM1,
YRDC, KIF11, SNRPD1, VPS25, FARSB, RPL12, ATP6V0C, SARS1, RNGTT, WDR82, POLR3A, PSMA3, RRM2, EEF2, PSMD7, RPL37, POLR2J, CDC123, SS18L2, DDB1, RPL4, RPS20, TBC1D3C, RAN, POLR2L,
BUB3, EIF2S1, PSMA1, RACK1, SPC24, SRSF7, POP5, ATP6V1F, DBR1, ANKLE2, PSMB3, CDCA8, POLD3, DNAJC17, CDC7, PAFAH1B1, PPP1R8, RPLP2, ELP5, DPAGT1, SNRNP200, WDR18, CDK1, EIF4A1, WEE1,
NOL6, POLR3K, MED11, SOD1, PSMA6, LUC7L3, PSMD14, BUB1B, PSMB5, COPB1, HAUS1, RPL27, RSL24D1, VCP, SF3B4, PSMB4, CLNS1A, CDC45, MMS22L, LONP1, DHX37, DONSON, TBC1D3H, PDRG1, SNRPB,
AURKB, OSGEP, EIF3A, TAF1C, MAD2L2, PLK1, PRELID1, NEDD8, RPS29, SF3A1, KARS1, NEDD1, THAP1, SMU1, RAE1, SF3B3, SNRPF, ELOB, TIMELESS, TRMT112, CIAO1, ZNHIT2, RPL8, PRPF8, CDC23,
RPA1, TXNL4A, ALDOA, TINF2, SRSF2, RPP40, SDE2, PRPF38A, POLR2I, LRR1, CIAO3, YARS1, AFG2B, DTL, SF1, POLE, ETF1, FAU, PSMA7, CDC27, POLR3H, RUVBL2, CTPS1, BUD31, MED8,
NDC80, EIF1AD, NFS1, PHF5A, RPL19, RPS28, MIS18A, ATP6V1B2, RCC1, SNRPD2, RBM8A, PELP1, POLR2B, SBDS, LTO1, RPL11, SNAPC1, CDAN1, CRCP, TRRAP, PWP2, CCT3, PDCD2, POLE2, BCL2L1,
GEMIN5, DHX33, WDR75, ZMAT2, XRCC6, U2AF1, NELFB, NCBP2, RPS16, CDK7, MCM7, RPP21, DYNLRB1, CCNA2, ZBTB11, RPS15A, RPL7, PPP4C, HAUS5, COPS5, DDX47, LSM2, RBM22, SNRPG, MRPL21,
RUVBL1, RPL7A, MAK16, GUK1, YARS2, WDR77, RPL32, WDR55, TAMM41, DDX56, UBE2N, PUF60, CPSF4, SEPHS2, SRSF3, MTBP, RPL24, DTYMK, SOD2, MASTL, RPL18, SNRNP25, DCTN5, CDC16, PRMT1,
RPLP0, CDC20, NUP43, SDHD, GINS1, RBM25, MARS1, WBP11, PMPCB, DDX55, HNRNPK, SAE1, ELP6, WARS1, RPA2, ARMC7, MRPS23, WDR74, SUPV3L1, DDX49, POLR2A, TARS1, RFC2, TPX2, POLR2C,
EIF3CL, SEC13, SYS1, UTP20, RRP12, DHX8, ANAPC11, TCP1, POLR2E, RBM39, YKT6, PRPF31, LYRM4, HSPA9, CHD4, SUPT6H, SFPQ, ORC6, INTS3, RPS6, TIMM10, TAF6, SNRPE, TMED7, ROMO1,
IMP4, FEN1, RPL3, RBM48, MVD, FBL, XAB2, NUDT21, NARS1, UBTF, SSRP1, CKAP5, HDAC3, NOL10, GSPT1, SNAPC3, RPL31, NOP58, EXOSC2, SNW1, TRNT1, RPL14, RAD21, SASS6, RIC1,
SPOUT1, CWC22, PDCD11, CLTC, ATP1A1, HEATR1, PSMD4, CAPZB, CTNNBL1, SRBD1, SEPSECS, POLR1A, NCAPG, CTU2, CSTF1, CHMP2A, FNTB, RPL27A, NMNAT1, RPAIN, NUP93, GPN3, MTOR, TRAPPC3, ZPR1,
TRAPPC4, SNU13, INTS11, DUT, PPA1, NOL9, QARS1, RNASEH2C, RPS9, PSMG4, DYNC1H1, RAD51D, TYMS, RPL9, PGD, CDC5L, DDX54, THOC7, XPO1, TTC27, COPS6, PSMB2, PKM, PFDN2, H3C15,
EIF5, SAP30BP, CHMP6, CCT5, RPS3A, TTI1, H2BC11, RPS13, PSMA2, ANAPC2, DHX15, NUP205, EXOSC6, RNMT, CTCF, COG3, NCBP1, SRSF11, USP36, RMP64, DNAJC9, ELP3, RPS12, UBE2M, PSMD6,
COPA, TRAPPC1, MYBL2, PABPN1, PRC1, ARL2, CCT4, NSF, SRFBP1, GTPBP4, MIS18BP1, MTREX, PKMYT1, GMPS, CIAO2B, GTF2B, LSM8, MCM2, NOC3L, NAA50, RPS3, MARS2, TOP2A, SNRNP35, METTL1,
EMC7, NAA15, CDIPT, PCF11, BCLAF1, NDE1, NAE1, DMAP1, HSPE1, HARS1, EXOSC8, MMS19, UFD1, BIRC5, ACTL6A, XRN2, SF3B5, RPA3, UBE2D3, MOCS3, PRPF38B, NACA, SCFD1, SUPT5H, TUT1,
ATP6V0B, GPN2, RPL10A, RACGAP1, NOP9, PMPCA, CHEK1, RRS1, ZNF217, U2AF2, PRIM1, POLR1F, RPS19, PLK4, ELP1, CPSF1, ADSL, SMC2, PRMT5, PMF1, RPS8, RABGGTB, SF3B2, COPB2, YJU2,
UTP3, SF3A2, ATP6V1A, RIOK1, CENPN, CINP, METTL16, MFAP1, POLR3B, LSG1, TUBGCP2, CHAF1A, WDR1, NOP56, NRDE2, RNF168, RAD9A, PSMA5, RPL5, MRPS21, PARS2, PRPF6, DDX10, RPL17, SMC3,
CHERP, VMA22, TXN, PGS1, HEMK2, SNRPA1, URB1, ISCA2, SRP54, TOMM22, RPS27A, MCM5, COA7, CRNKL1, GTF2A2, COPG1, RBBP8, DYNC1I2, DPH3, CDT1, EXOSC4, EMC3, TSR1, TARDBP, SLU7,
CENPK, PCBP2, EFTUD2, RPS18, TANGO6, WDR5, MRPS14, CNOT3, H2AZ1, SLC7A6OS, KANSL3, MED1, SSU72, ECT2, EIF4A3, NMD3, RBM14, MED17, LSM7, ELL, POLR2K, RPS17, CENATAC, GAPDH, GNL2,
SF3B1, MCM6, EMC1, CARS1, NUP85, ZMAT5, KRR1, RPL18A, CFAP298, NOP14, BUD23, NUDT4, BRF2, RBBP6, SAP18, PSMA4, RPAP1, ALG11, ALG14, VHL, PDAP1, XRCC3, FMC1-LUC7L2, NOP2, EIF3B,
IK, PNPT1, POLR3F, SYF2, ANAPC4, MCM4, EIF6, NUP133, INTS5, PAXBP1, RPL6, MRPL33, PSMD13, CLP1, EIF2B2, TICRR, ATL2, CHCHD4, NLE1, ACTR6, ERH, POLD1, USP5, OR4F4, MRPL41,
DDX41, ISCU, IMP3, TONSL, KIF23, NOC4L, INTS9, UROD, EIF3I, DBF4, SNRNP70, RPS25, BRIX1, MRPL49, NUP98, MNAT1, RPL37A, CHMP4B, TPI1, RPL23A, DAD1, MYC, HYOU1, SYMPK, RCL1,
TEDC1, CDK8, DHPS, DHDDS, BORA, ESF1, TOMM40, UBL5, ISY1, INTS4, TNPO3, FAM86B1, PPP2R1A, HNRNPM, CRLS1, DCLRE1B, SART3, HSPA5, EIF5A, CHORDC1, NRBP1, NUS1, IARS2, PSMC3, NOB1,
ILF3, SMG1, AHCYL1, UMPS, ARIH1, MAT2A, PAK1IP1, MEPCE, CUL1, PFDN6, SPC25, FOXD4, MED7, ATP2A2, PPP6C, AQR, SNAPC2, MRPS11, POLR1E, RPS14, TAF8, ZC3H18, POLR2D, SRP14, CENPA,
RPTOR, BMS1, CPSF2, LETM1, DDX23, TTI2, VRK1, MYBBP1A, PABPC1, HNRNPH1, MDN1, GET3, UBE2L3, IARS1, MVK, NIFK, SENP6, SDHB, COPS3, BYSL, MRPL16, NHP2, PLRG1, DDX42, MED6,
CAD, EARS2, UBR5, FDPS, NDOR1, EWSR1, PCBP1, RPP14, CSE1L, EIF3F, ZNF574, CMPK1, DDX11, WDR7, SON, DDX18, NUP62, RRN3, UNC50, SEH1L, ECD, NOP10, DCTN6, VPS41, NXF1,
RFC5, NOM1, DARS1, RNPS1, PPP1R10, USP7, IPO13, PHAX, RNASEH2A, VPS54, MRPL18, UBA3, HIRA, CDC6, CDC37, ANKRD20A2P, THAP11, EEF1A1, ILF2, PYROXD1, TARS2, TAF7, THOC3, AHCY, MRTO4,
SHQ1, SF3A3, MPHOSPH10, RPS15, VPS13D, EIF4G2, SNRPC, ZNHIT3, SNRNP40, NVL, SDHA, EIF3M, MRPS6, WDR24, CYCS, MRPL15, GET1, NMT1, PSMD3, LARS2, SMNDC1, HSPD1, NSMCE3, RPLP1, TOE1,
MRPS24, VIRMA, RPRD1B, NPLOC4, MRPS16, INTS1, KTI12, ATP1B3, TPR, RRP7A, PLA2G10, RIOK2, MRPL4, ELP2, WDR12, COPZ1, RBBP4, URM1, SEC61A1, EIF2B3, KAT8, FIP1L1, HINFP, MRPL57, VARS1,
TOPBP1, RSL1D1, PTCD3, RTTN, CMTR1, RGPD6, CIAPIN1, RTCB, MTPAP, RBM17, NPAT, SGF29, WDHD1, FARS2, TRPM7, AAMP, PPIL4, RPS23, RFT1, SNRNP27, SDHC, NUTF2, AURKA, CEP43, RPL36AL,
PAM16, SART1, ZNF207, SBNO1, CACTIN, ARCN1, COPE, RPE, NOP16, TIMM44, EBNA1BP2, COX7C, EIF4E, PTPA, GRPEL1, SMG6, BANP, GARS1, TAF10, POGZ, CEP135, WNK1, CSNK2B, CNIH4, GEMIN6,
BRD4, YJU2B, PREB, WDR70, IGF1R, METTL17, PI4KA, U2SURP, MRGBP, NPIPA1, AP2S1, KNTC1, POLA2, EEFSEC, NAA35, TUBGCP5, PRORP, POP7, CENPT, NUP160, CEP131, NELFA, DSN1, AASDHPPT, NAT10,
DR1, IPO9, CDK9, OIP5, TSEN54, EXOSC10, UQCRH, MDM2, WDR3, MRPL10, H2BC4, ACTR8, CCT2, LRRC37A3, RAD17, MRPS12, KRI1, SRP72, DNM2, VMA12, PPIL1, RBM28, CCNL1, SMG5, EIF3H,
ZNF676, CAMLG, RFK, TOMM20, DNAJC11, TRAPPC11, MRPL32, ERCC2, RBMXL1, EXOSC5, KRTAP5-7, POU5F1B, HARS2, IPO7, CFAP20, CDK6, TTF2, COPS8, TUBGCP4, MRPL43, FDXR, CUL2, TERF2, NDC1, POLR2G,
GEMIN4, PSMD1, PTPMT1, BRF1, GTF2E1, UBA2, CCNH, CYC1, INCENP, COASY, UPF1, GBF1, OXSM, ABCE1, NOL8, TMED2, ZNG1B, RPL35, MRPL35, PHF12, IPO11, NRF1, PSTK, EIF3E, FCF1,
SEM1, NUP54, COX11, DDX27, PPAN, RPP30, ALG2, TBL3, NBAS, LRRC37B, RGP1, RABGGTA, PSME1, GTF2H4, METTL14, MLST8, CPSF3, KANSL2, LSM3, RPL13, UBE2I, ADSS2, CCDC59, COG1, TFRC,
EIF3D, NSMCE1, TMA16, SPICE1, PHB2, NUP214, LRPPRC, MCM3AP, TUBG1, NFYC, RPL15, PPM1D, KRABD5, RRP15, DOLK, SMARCB1, MED4, RPS24, H3C13, REV3L, LCE1C, STRAP, TBCA, TOP3A, PRKRA,
UQCRFS1, NUBP1, POLR2F, AFG3L2, MRPL14, POTEG, MRPL46, TRAPPC8, VPS51, MRPL55, SNIP1, GNB1L, ZW10, HSD17B12, PPP1R2, CDK2, PET117, KIN, CRAMP1, LSM4, NUP88, FARSA, RPL26, RPS2, TCERG1,
THOC1, PRELID3B, DHFR, TTC4, TUBE1, PTCD1, SNF8, GRWD1, GPN1, DNM1L, WRAP73, SNAP23, ACTR10, TBCB, RPAP2, MRPL36, MAGOH, CPSF6, ESS2, COPS4, TTC1, FXN, REXO2, TAF5, GLMN,
RPL34, SACM1L, MRPS35, UBR4, MCM3, HUS1, XRCC2, MRPL27, SARS2, RAD51, VPS33A, ORC1, CTDP1, XPO5, ANAPC5, RNF8, GTF3A, MRPL53, TRAIP, UTP18, AFG2A, DHX36, CWF19L2, RPSA, DDX24,
GINS3, SPCS2, RPN2, USPL1, GFER, MRPL39, SLC39A7, ABHD11, TIPIN, ICE2, ANAPC13, METTL3, GLRX5, NDUFS5, POLR3C, UPF2, GCN1, CHCHD1, MTG2, MRPS34, THOC5, EEF1G, MRPL12, AK6, TIMM13,
EIF3G, SMC4, COG7, RBM19, PRPF40A, DNTTIP2, MCMBP, MED22, HAUS4, PPIE, CCNF, RARS2, PRPF3, MTRFR, PYM1, SPRTN, TELO2, VPS18, ELAC2, TICAM2, AARS2, RPIA, ZCRB1, RTF2, PHB1,
RTRAF, H2BC13, PTPN23, VARS2, GINS4, PWP1, TFAM, MRPS25, YEATS4, PSMG3, ZNG1C, GET4, MRPL45, LINC03124, EIF4G1, CYB5R4, HNRNPC, METAP1, DDX51, COQ4, CLSPN, PCID2, RPN1, MED18, ZNF830,
HMGN2, NSA2, SKIC8, H2AX, POLR1H, HSPA14, DNLZ, PIK3C3, PELO, ANAPC1, RBBP5, GTF3C6, DHODH, NUDC, RPF2, SRCAP, CCDC174, DNAJA3, RRP1, GTF2H1, CDC40, GTF2A1, TEX10, TSEN2, THG1L,
MED26, RBAK-RBAKDN, AP2M1, LSM6, MRPS26, AGAP6, SURF6, MRPL2, ACIN1, SMN2, CFDP1, RANGAP1, COG2, YY1, TADA1, RHOQ, CEP295, UTP23, EXOSC7, DCAF4, IFITM3, NAPA, TSLIG3B, PRPF4, EIF4EBP1,
NUF2, SKP1, PPP1R15B, CCDC86, EIF2B4, ZNF559, PES1, INTS7, TTK, MRPL34, ATF4, TIPRL, MEN1, MRM2, H3-3A, EPRS1, UCHL5, POLD2, CCNB1, PPP4R2, TEN1, DOHH, PSMC6, PAF1, RPUSD4,
MRPL50, CENPX, NSMCE2, DCTN3, COA3, IER3IP1, CDC42, CCNK, CDCA5, MRPS31, DDX59, MICOS10, MTRNR2L8, BCAR1, CDK11A, TUBB, ADAT2, BDP1, TEDC2, TFDP1, DCPS, TRIP12, CDC73, SLC25A26, KIF18A,
SERBP1, MRPL23, ZNF511, SNRPD3, TSPYL5, TAF2, DDX20, KAT5, ZNF816-ZNF321P, ALYREF, GTF3C1, SRPRA, NEUROD1, MRPL9, DENR, PSMC5, SNAPC4, GSDMA, VMP1, BUB1, MAX, NUDCD3, POLQ, PPIH, EP400,
TUBGCP3, SETD1A, MRPS5, ZC3H8, RPL36, DDX6, MRPS22, EIF4B, UQCRC2, GPS1, HAUS6, HYPK, SRSF6, AGPAT1, PSMC1, LAMTOR4, POP1, PTBP1, ATP6V1C1, EFL1, LSM11, OSTC, POLR3E, MRPL28, TGS1,
PSMC2, SRRT, GFM1, NCAPH, CHMP1A, NXT1, GOLGA8K, STIL, ST20-MTHFS, SLC35B1, RHOA, TADA3, CARS2, NDUFB6, CCT6A, COG6, PSMF1, SRRM1, MAD2L1, LARS1, RPS19BP1, POLR1B, PPP2R3C, KRTAP4-2, COA6,
INTS14, SLC25A3, COX17, MRPL13, BRCA2, RAD1, RICTOR, CHMP5, ZNF492, SRSF10, DDOST, RNF40, NUBP2, MED9, EIF2B1, PDPK1, 729574, PMVK, MRPL38, TRA2B, SMC6, NR2C2AP, NPM1, SLC30A9, TMX2,
ANKRD36, BANF1, ZBTB17, RAB6A, DLGAP5, SLC2A1, DCTN2, NAA20, LINC02875, CCT8, SCO1, TMEM258, GNL3, NDUFAB1, CPNE7, ATR, VPS28, BOP1, COX5B, MRPS10, POLE3, EEF1B2, IRS2, ACTR2, OR11H1,
H2BC14, GTPBP10, VEZT, MED10, KIF18B, HJURP, PPAT, BCS1L, SGO1, COX6C, CENPP, SUPT16H, UNC45A, POT1, GALP, CNOT2, SFSWAP, SPDYE2, NOTCH2NLA, ZBTB35, RBM33, CEBPZ, NBPF3, PRRC2A, DNAAF10,
SPDL1, GSTT2B, MRPL48, GTF2F2, LENG8, PGAM1, FBXO5, MRPS27, PDCD6IP, URI1, EED, TERF1, PDE4DIP, NPEPPS, MIPEP, SIN3A, NDUFAF8, EIF2B5, COX15, POP4, ATRIP, GPX4, KCMF1, CCNC, PAICS,
TRAPPC5, RPF1, NCAPD2, FANCF, STX18, INS, DPPA5, ATP5F1E, SLC16A1, YTHDF2, BUD13, LAMTOR2, TPT1, ICMT, TBCC, ATP6V1E1, CLASRP, GABPB1, RPUSD3, MRE11, CFL1, ERAL1, NDUFA2, CRIPTO, CSTF3,
NOA1, PPRC1, STX5, ATXN7L3, URB2, ANAPC15, MED21, BARD1, TUBB8, DARS2, WDR46, OLFML3, ARF6, CEP192, GLRX3, TSEN34, CTR9, THAP12, E2F6, C1QBP, ACO2, CNN2, ARGLU1, GRSF1, H2BC6,
SLC16A5, ARFRP1, HMGCS1, SEC16A, UQCRB, TAF5L, CBLL1, RUMY2, SUPT20H, SSBP1, CNOT9, INTS15, RMI1, ZNF236, PDCD6, DICER1, PLEKHM1, H1-4, NUP155, LTV1, MRPL17, METAP2, UFM1, FPGS, RPS5,
SSBP3, MIS12, HNRNPR, NOP53, DYNLL1, STRIP1, USP10, HSCB, SPTLC1, POC1A, ORC5, INTS13, KNL1, WDR25, C19orf25, COG8, NFKBIE, FASTKD5, SARNP, PPP6R3, PPP2CA, ATP5ME, NPM3, COIL, QRSL1,
MXRA7, EMC4, AQP7, COG4, MRPL3, OGDH, FURIN, TXNRD1, RPS7, RALA, GATAD2A, CTBP2, SCAP, COX4I1, PARN, EXOSC3, TSG101, TBCD, LARP1, ATP6V1G1, TACC3, PFN1, CYS1, PNN, SLC25A10,
PNKP, NOS1AP, C17orf58, PPARGC1B, SMG8, TKT, KDSR, COA5, TADA2B, ISG20L2, PSMB1, HEATR3, SPATA31A6, TSC22D2, PSMD11, MRPL51, COQ6, ZNF622, NDUFA11, SUMO2, PLEKHN1, ICE1, MALSU1, ATP5F1B, RPL7L1,
NASP, FDX1, ZNF407, EIF1, RTEL1, NOPCHAP1, RPL13A, NDUFAF3, MRPL20, SRD5A3, USH1G, ZFP69B, ZSWIM7, WTAP, SDAD1, XRCC5, RCC1L, NCKAP1, NPIPB5, COX18, TCOF1, KCNJ4, RBX1, EXOC3, ATP5MC1,
SDHAF2, C9orf78, KRT10, LCMT1, PTAR1, RPL41, MRPS15, STAT5A, FMO1, MIOS, GEMIN7, SRP68, TMEM240, NCDN, UBE2S, TFB1M, HAMP, H2AC20, CTU1, NSUN4, ARL4D, LIMD2, COX10, TLN1, NDUFA10,
XRCC1, EDC4, JAZF1, TP53RK, CCDC144A, RBM42, PGP, MRPS18C, HMGA1, GTF2E2, NAPG, RPL17-C18orf32, VDAC1, TAF6L, CEP55, ZNHIT6, ATP6V0D1, DRAP1, TMED10, COX5A, OTOP1, FOXD4L6, TVP23C, DPY19L2, NDUFB7,
NDUFA8, ATIC, MRPL1, SPCS3, IFITM2, FAM25G, ATP5F1D, RPS21, TBP, TXNL4B, E2F3, TMSB10, DIS3, DDX21, ATP5MG, NEK2, DIMT1, THOC6, TADA2A, FH, AHCTF1, SRSF1, YBX1, HNRNPL, CCAR1,
PSMG1, MRPS2, GTF2H2C, GOSR2, CENPH, ADRM1, H2AC8, PTMA, SRF, KLF16, SF3B6, RBM4, SUGP1, AP1M1, NHLRC2, PCM1, COQ2, DDX1, CHTOP, NDUFB9, NPB, MOG, BEND3, COX19, BOD1L1,
TIMCC, DDX52, TUBA1B, C19orf53, SRRM2, MRPL19, TIMM9, NCAPD3, MFN2, TRIT1, GOLGA6L1, NDUFB10, GMPPB, ZNF317, SP2, RINT1, RFC1, ALG1, ANKRD49, KIF14, DIDO1, PFAS, SINHCAF, FNTA, YEATS2,
MED19, TIMM29, RARS1, MRPL44, SDC1, MTERF3, OR2T29, CIP2A, PRKRIP1, BRCA1, GGTLC2, ZRANB2, MBTD1, COXFA4, SEPHS1, TTC14, CEP152, RAD54L, BCAS2, CIT, ABCG1, PSMD12, SRP19, H2AC13, PROCA1,
VPS72, ELOA3BP, NKAPD1, WBP1L, OR2T5, UTP11, PPIA, FNBP4, CD2BP2, BRD8, EEF2KMT, VPS35, RNF20, SCPEP1, SLX9, TFB2M, TRMT5, GPI, NOL11, SETDB1, STON1-GTF2A1L, ZNF469, RPAP3, EPOP, NCAPG2,
HMGCR, CBX1, LSM12, LSM5, ABCF1, NDUFS3, AATF, CHTF18, SEC62, TDP2, HSP90B1, CDIN1, KRT17, EXOC7, RAD51C, EPC2, ASF1A, GOLGA6L6, HLA-C, TAF1B, DPH6, DRG1, UBA52, TMEM127, LIN54,
MRPL24, PAGR1, IMPDH2, DPH1, KDM8, PPA2, DGKE, DDX19A, NPIPB6, SIGLEC14, SSH2, XRCC4, H2AC4, UQCR10, POLR3D, RPP38, MSTO1, SMG7, ARGFX, FCGR1BP, CNPY2, TAF12, TFIP11, GTF3C5, PSMD2,
PI4KB, NAF1, TRIM37, UBE2Z, UXS1, SPATA31A5, NELFCD, PDCD7, MRPS7, PIGB, DCTN4, NUMA1, SKP2, TRMT6, MTG1, DLST, METTL23, KLC2, TTLL5, HK2, NUCLEOLIN, HECTD1, ACD, GOLGA6L10, ALG1L1P,
ATP5MF, RMND5A, EMC6, FRG2, NDUFS2, CRKL, LIG1, TRMT10C, CCSAP, UQCRC1, NUP35, NAGLU, USP17L5, EXOC4, CPD, EFR3A, DHX16, NOL7, ZNF468, FECH, MEAF6, CLPS, TMEM200B, CENPE, CORO6,
ZFC3H1, OR4F21, NDUFB4, DDX28, MTERF4, LIN28B, NAA25, ORC3, FAF2, QRICH1, MRPS18A, SEC61G, VPS29, GTF2H2, NOC2L, VPS45, WDR54, CDC42SE1, PPIL2, RRP9, MED29, RFC4, PPME1, SUDS3, SNUPN,
RSAD1, MRPL22, CPOX, HLA-G, OR4N2, PPY, TTC22, PTP4A2, RND2, CENPC, EP300, WARS2, HAUS3, PRR5-ARHGAP8, PCED1B, TUBD1, MAPKAP1, PEF1, HCRTR1, ZNF506, GLE1, MAEA, MTMR4, MRPL37, DDX5,
FANCM, MRPS9, OGA, STUB1, GOLGA6A, ABCB10, SEC61B, FBLIM1, FAM120A2P, VPS37C, OVOL2, SLC16A3, MBD3, CAPRIN1, IRX3, DROSHA, MED28, SCNM1, RFWD3, PDCD5, SCGB1C1, ZCCHC9, AKIRIN2, RNF4, CCT7,
ZBTB7A, GJA3, TAF1D, BRPF1, OR7A10, FAM133B, DPH2, ATMIN, RPL38, KRTAP4-7, SOCS3, ZNF254, SERF2, PPP1R11, ZBTB18, SETD5, TMEM278, ARHGDIA, PHC2, MSRB1, RAB18, MUS81, HMGB1, PPP1R7, POLR2H,
MEAK7, TSFM, CSNK2A1, CHTF8, UBA5, HEXIM1, ASB6, H4C12, ATP6V1D, ZWINT, UBQLN4, PPM1J, KLHL11, ACTR1A, YPEL5, LCN10, SAMM50, PRPF39, IBA57, AURKAIP1, OVCA2, DYNLT1, NFATC2IP, KANSL1, EIF3L,
MAU2, KHDC4, NUP153, STEAP3, DAP3, NUP37, OGFOD1, CASZ1, CHRNG, TRMT61A, NDUFA5, POLRMT, MRPL54, UBE2H, MRPL47, UBAP1, RCOR1, RNF126, DDX46, MLX, RBSN, SOX15, OST4, NEMF, FLYWCH1,
CEP85, CDS2, COX6B1, GATC, SCAF8, RSRC2, CHRND, VPS52, RPS27, KRT8, TRIM49C, BNIP1, MED15, BCAS3, MEX3A, TEFM, DPM2, PPIAL4D, ENPP7, MCL1, ARRDC1, HGS, ELP4, INO80, TNPO1,
HRK, FOXL2, WDR4, SUZ12, PYCR1, AMD1, ARID3A, SEC31A, AP1G1, KCNA10, TWNK, ANKRD11, MED20, YJEFN3, BTAF1, E4F1, UBE2J2, HSP90AB1, TOR2A, IPPK, GTPBP8, CSH2, PRR7, SGPP1, ABT1,
PRUNE1, ZNF133, ATP5F1C, MICOS13, RFX5, MYO18A, MINDY2, TRNAU1AP, GPX2, ARHGAP9, POLG2, ANKS6, OR2A4, MTRF1L, TBC1D3B, LLPH, SUGT1, ZFP57, LMAN2, ANAPC10, EXOSC1, MKRN1, H3-3B, PBRM1, INTS6,
SAMD4A, MECR, SLC4A5, VAPA, BDH2, SNRNP48, RRAGC, KLHDC8A, RMI2, TRAPPC2L, TGIF2-RAB5IF, DDX19B, MYCBP, PIGY, ZNF687, CCDC77, SMC5, DSCC1, EEF1E1, NDUFB2, KLF7, SRPRB, JTB, RILPL2, NDUFB8,
USP37, ADAT3, HMCES, RNASEH2B, TMEM59L, PALB2, ACLY, PNPO, ERVW-1, NDUFB3, GAK, TIMM22, RFFL, NDUFS8, TMEM64, FAAP20, TBC1D31, NUP107, MAPRE1, NUP50, WDR83OS, JMJD6, PRAMEF17, TAF1A, CCNL2,
RC3H1, AKIRIN1, FOXRED1, ODR4, NDUFA6, NUBPL, CUEDC1, RAC3, PPP1CA, RANBP2, TMEM44, UBE3D, XYLT2, RNF181, CLUH, RHEB, KIF2C, DFFB, YAE1, HAX1, SMARCE1, MRPS28, KMT5A, RABIF, H2AC18,
ZNF593, CUL3, RPL28, NELFE, USP39, GON4L, PPCDC, BCCIP, FLT3LG, FTSJ3, TWF1, CR1L, SCO2, DCAF6, DUSP10, UPF3A, USF2, ATP5PB, EIF2S2, PA2G4, UQCRQ, PNISR, TUBGCP6, POLE4, BRK1,
CYLD, CCDC137, DOT1L, GART, COPS2, ZNG1E, OSBP, TMCO6, SUCLG1, TSLIG1, FBXO47, ASB16, ATP6V1H, TSSK4, NSMCE4A, RPL29, PIGH, OR1E2, MDC1, ZNF763, BAG6, MRPL40, CSNK1A1, DNAJC8, LGALS9B,
C16orf86, CYP2A13, BAP1, LGALS9C, TROAP, PSMB7, EGLN2, MINDY1, CABP4, CCP110, RAB11A, NFYB, CRYGB, ZER1, E2F1, SPMAP1, TMEM53, TEPSIN, TCEA1, TRUB2, C1D, DMRTA2, PLGLB2, MST1, PSPC1,
POLG, TP53I3, INTS10, GJD4, MRPS18B, CCDC43, PFDN1, NBPF15, FLOT1, RPL30, PEDS1-UBE2V1, COQ7, BET1, EZH2, CDH5, CAB39, ZEB1, MIMS1, CGB5, CDK2AP2, AP3S1, RAC1, ADAM11, HES3, PSMG2,
COX6A1, PLEKHM2, USP22, MAFG, ENSA, NBEAL1, CUL7, PCSK9, UCN, MYO1H, VAT1, PTP4A1, STN1, DHFR2, EIPR1, GPR137C, UTP25, AKR7A3, RNF103, TM7SF2, KRTAP4-3, DCTN1, STARD7, C1orf74, NDUFAF7,
UFL1, SEZ6, ATP6V0A1, GAS2L2, PPAN-P2RY11, CA5A, SCYL1, CCND2, INTS8, AEBP2, LURAP1, CAP1, SLC7A5, SLC4A7, ZNF100, H2BC3, PRX, ZNF253, PSMD8, GTSE1, CNTNAP1, SAFB, YWHAZ, WDR33, WDTC1,
AP1G2, GEMIN2, LIN37, PCDHA13, ERCC4, SMAGP, NSRP1, HOXC10, KGD4, ANKRD17, LIMD1, MANF, OVGP1, ACOT12, USP17L12, EEF1AKMT2, WDR26, FEM1A, KCND3, CCND3, PAXIP1, RGS2, PCGF3, RBFA, NPIPA5,
BLTP2, SCRT1, LST1, ASH2L, KIAA2013, PARD6B, UBFD1, VPS4A, PPP1CB, RNF123, NDUFB5, GDF1, ENO1, NSL1, NFE2L2, VPS16, UBE4B, DUSP19, COX16, MOGS, TFAP2D, IFT140, PALM2AKAP2, CDYL, NBR1,
BAK1, HAUS8, LARP4, FPGT-TNNI3K, ZNF335, HAPLN2, RPL22L1, PC, NCOA3, LIG3, PPP1R14B, EXOC1, ECT2L, KCNK4, GMEB2, PRDM10, P3H1, BRD7, STIMATE-MUSTN1, ARPC3, GALK1, LAPTM4B, DPH5, WAPL, CDK10,
TREML2, CCDC78, CTDSP2, NT5C, MRM3, FOXM1, CIMAP2, XRN1, NDUFS1, SLC71A1, ASS1, TRIP13, HS6ST1, KRTAP21-1, CEP44, PGBDF, LSM10, HNRNPA0, MAP3K11, LYRM9, CPAMD8, FAF1, KRTAP5-9, KRTAP10-9, PCDHGB3,
DHX9, HOXB9, ZNF629, EXOC5, NFRKB, KMT2D, NOL12, NAA30, FIS1, ZNHIT1, TM2D3, OR4K1, WNT7A, H2BC18, TAF13, NDUFC2, GATB, YPEL1, TUBA1C, SPTAN1, ALX3, PRAM1, MZT1, HROB, MRM1,
PPP1R15A, ADPRS, GPHRA, GLIS2, OR51I2, FSCN2, TMEM69, COQ8A, CHMP3, PPP1R12A, ESCO2, ZZZ3, PPP4R3A, CTXN1, DUS1L, APC, FANCC, NDUFC1, ACTR5, GOLGA2, SPTSSA, PDSS2, PCTP, COMMD8, BIRC6,
TRIP6, SLC22A25, SKAP1, JMY, TRMT1

Screen: Cell-essential genes in D458 Med
Cells: D458 Med (Medulloblastoma Cell Line)
Setup: Timecourse, 21 Days
Phenotype: cell proliferation
